Gene set: CPD002 MCF7 24H-ciclopirox ethanolamine-10.0
Species: Homo sapiens
Database: Enrichr library LINCS L1000 Chem Pert
Set type: genes differentially expressed after treatment with a drug or compound
Resource: https://clue.io/

Up-regulated or higher (146):
- ABCA1 (ATP binding cassette subfamily A member 1)
- ABCA4 (ATP binding cassette subfamily A member 4)
- ABCC6 (ATP binding cassette subfamily C member 6)
- ACOX3 (acyl-CoA oxidase 3, pristanoyl)
- ACSBG1 (acyl-CoA synthetase bubblegum family member 1)
- ACVR1 (activin A receptor type 1)
- ADAM11 (ADAM metallopeptidase domain 11)
- ADCY9 (adenylate cyclase 9)
- ADH5 (alcohol dehydrogenase 5 (class III), chi polypeptide)
- ADSL (adenylosuccinate lyase)
- AKR1B1 (aldo-keto reductase family 1 member B)
- AKR1C3 (aldo-keto reductase family 1 member C3)
- AKT1 (AKT serine/threonine kinase 1)
- ALMS1 (ALMS1 centrosome and basal body associated protein)
- AMACR (alpha-methylacyl-CoA racemase)
- AMDHD2 (amidohydrolase domain containing 2)
- APBA1 (amyloid beta precursor protein binding family A member 1)
- APC2 (APC regulator of Wnt signaling pathway 2)
- APOE (apolipoprotein E)
- ARHGAP33 (Rho GTPase activating protein 33)
- ARHGAP35 (Rho GTPase activating protein 35)
- ASIC2 (acid sensing ion channel subunit 2)
- ASMTL (acetylserotonin O-methyltransferase like)
- ATN1 (atrophin 1)
- ATP2B1 (ATPase plasma membrane Ca2+ transporting 1)
- ATP2C1 (ATPase secretory pathway Ca2+ transporting 1)
- ATP5PO (ATP synthase peripheral stalk subunit OSCP)
- ATP6V0A2 (ATPase H+ transporting V0 subunit a2)
- BAG4 (BAG cochaperone 4)
- BAP1 (BRCA1 associated deubiquitinase 1)
- BHLHE40 (basic helix-loop-helix family member e40)
- BIRC2 (baculoviral IAP repeat containing 2)
- BMP7 (bone morphogenetic protein 7)
- BRAP (BRCA1 associated protein)
- C19orf53 (chromosome 19 open reading frame 53)
- CACNA1G (calcium voltage-gated channel subunit alpha1 G)
- CACNG5 (calcium voltage-gated channel auxiliary subunit gamma 5)
- CALU (calumenin)
- CAV2 (caveolin 2)
- CCDC106 (coiled-coil domain containing 106)
- CCR9 (C-C motif chemokine receptor 9)
- CD300A (CD300a molecule)
- CD36 (CD36 molecule (CD36 blood group))
- CDC42EP1 (CDC42 effector protein 1)
- CDHR1 (cadherin related family member 1)
- CDKN2D (cyclin dependent kinase inhibitor 2D)
- CEP68 (centrosomal protein 68)
- CEP76 (centrosomal protein 76)
- CEP83 (centrosomal protein 83)
- CETN1 (centrin 1)
- CHD1L (chromodomain helicase DNA binding protein 1 like)
- CHMP1B (charged multivesicular body protein 1B)
- CKB (creatine kinase B)
- CLCN7 (Cl-/H+ antiporter 7)
- CLEC4A (C-type lectin domain family 4 member A)
- CLU (clusterin)
- CNPY2 (canopy FGF signaling regulator 2)
- COL1A1 (collagen type I alpha 1 chain)
- COLGALT2 (collagen beta(1-O)galactosyltransferase 2)
- CPD (carboxypeptidase D)
- CRADD (CARD and death domain containing adaptor protein)
- CRELD2 (CRELD disulfide isomerase 2)
- CSF3R (colony stimulating factor 3 receptor)
- CST6 (cystatin E/M)
- CTDSPL (CTD small phosphatase like)
- CUL9 (cullin 9)
- CYP2A6 (cytochrome P450 family 2 subfamily A member 6)
- CYP4F11 (cytochrome P450 family 4 subfamily F member 11)
- DCAF11 (DDB1 and CUL4 associated factor 11)
- DCAF6 (DDB1 and CUL4 associated factor 6)
- DCK (deoxycytidine kinase)
- DICER1 (dicer 1, ribonuclease III)
- DLEC1 (DLEC1 cilia and flagella associated protein)
- DRD1 (dopamine receptor D1)
- ECH1 (enoyl-CoA hydratase 1)
- EEF1E1 (eukaryotic translation elongation factor 1 epsilon 1)
- ELAVL1 (ELAV like RNA binding protein 1)
- EN1 (engrailed homeobox 1)
- ENSA (endosulfine alpha)
- EPOR (erythropoietin receptor)
- EPS8L2 (EPS8 signaling adaptor L2)
- ERAL1 (Era like 12S mitochondrial rRNA chaperone 1)
- ERLIN1 (ER lipid raft associated 1)
- ETV2 (ETS variant transcription factor 2)
- EXPH5 (exophilin 5)
- FAIM (Fas apoptotic inhibitory molecule)
- FCER1G (Fc epsilon receptor Ig)
- FDFT1 (farnesyl-diphosphate farnesyltransferase 1)
- FLJ42627 (uncharacterized LOC645644)
- FOXG1 (forkhead box G1)
- G3BP1 (G3BP stress granule assembly factor 1)
- GABRB3 (gamma-aminobutyric acid type A receptor subunit beta3)
- GATD3 (glutamine amidotransferase class 1 domain containing 3)
- GBE1 (1,4-alpha-glucan branching enzyme 1)
- GHR (growth hormone receptor)
- GNL3L (G protein nucleolar 3 like)
- GRN (granulin precursor)
- GTF2H3 (general transcription factor IIH subunit 3)
- HEMK1 (HemK methyltransferase 1, mitochondrial release factors N(5)-glutamine)
- HFE (homeostatic iron regulator)
- HNRNPAB (heterogeneous nuclear ribonucleoprotein A/B)
- HUNK (hormonally up-regulated Neu-associated kinase)
- IFT122 (intraflagellar transport 122)
- ITGA8 (integrin subunit alpha 8)
- JPT2 (Jupiter microtubule associated homolog 2)
- KIF2C (kinesin family member 2C)
- KRT31 (keratin 31)
- MIA2 (MIA SH3 domain ER export factor 2)
- MPC2 (mitochondrial pyruvate carrier 2)
- NAXD (NAD(P)HX dehydratase)
- NEU2 (neuraminidase 2)
- NKAPD1 (NKAP domain containing 1)
- NOTCH1 (notch receptor 1)
- NOX4 (NADPH oxidase 4)
- NUP133 (nucleoporin 133)
- NUP93 (nucleoporin 93)
- PAX4 (paired box 4)
- PKP3 (plakophilin 3)
- PLCE1 (phospholipase C epsilon 1)
- PLXNB2 (plexin B2)
- PPIC (peptidylprolyl isomerase C)
- PPIL2 (peptidylprolyl isomerase like 2)
- PPP1R7 (protein phosphatase 1 regulatory subunit 7)
- PRDM2 (PR/SET domain 2)
- PSMB8 (proteasome 20S subunit beta 8)
- PSPH (phosphoserine phosphatase)
- PTK2B (protein tyrosine kinase 2 beta)
- PTMA (prothymosin alpha)
- PTN (pleiotrophin)
- RAC2 (Rac family small GTPase 2)
- RAP1GAP (RAP1 GTPase activating protein)
- RTCB (RNA 2',3'-cyclic phosphate and 5'-OH ligase)
- SHC1 (SHC adaptor protein 1)
- SLC2A6 (solute carrier family 2 member 6)
- SLC5A6 (solute carrier family 5 member 6)
- STIMATE (STIM activating enhancer)
- TANK (TRAF family member associated NFKB activator)
- TCP11L1 (t-complex 11 like 1)
- TENT4A (terminal nucleotidyltransferase 4A)
- TLCD3A (TLC domain containing 3A)
- TRIM13 (tripartite motif containing 13)
- UBQLN2 (ubiquilin 2)
- ZC3H7B (zinc finger CCCH-type containing 7B)
- ZNF148 (zinc finger protein 148)
- ZNF821 (zinc finger protein 821)
- ZNF83 (zinc finger protein 83)

Down-regulated or lower (112):
ABHD2, ACTB, ADCY1, ALDOA, ANKLE2, ANKRD36BP2, ANXA5, AOX1, APAF1, APPBP2, ARHGDIB, ARHGEF10, ARHGEF40, ARL1, ARMC8, ART3, ASB1, ASPN, ASTN1, ATP2A3, ATP5MJ, ATP6V1D, ATP9A, BABAM2, BAD,
BTN3A1, C2CD2, CACNA1I, CADM4, CD47, CD84, CD86, CDH18, CDK7, CDKL5, CENPA, CEP290, CEP57, CES3, CHIC2, CHKA, CIC, CLDN9, CLEC1B, CLOCK, CNIH1, COA1, COL4A6, COL5A1, DAXX,
DBN1, DEGS1, DKC1, DLX4, EED, EFCAB14, EGFR, EIF4G1, ELMO1, ENOPH1, FERMT2, FGF18, FKBP4, FRAT1, FRAT2, FUBP1, GFI1B, GMPR2, GPATCH3, GPLD1, GPR25, GPX7, GSTA1, GTF2A1, GUCA2B,
H2AC8, H2AZ2, HNRNPC, HROB, IKBKB, IKBKE, IL1R1, ITGB5, KIFBP, KLK8, LPGAT1, LSR, MAPK13, MSH6, NENF, NRSN2, NRTN, OCEL1, OXCT1, PCM1, PPP1R13B, PRUNE1, PTPN21, RPN1, SACK1E,
STAT5B, TFDP1, TIMM17B, TM4SF1, WASF3, ZC2HC1C, ZNF783, ZNF787, ZNF79, ZNHIT2, ZNHIT3, ZNHIT6
